Organism: Homo sapiens
Source: CM4AI KOLF21J CRISPRi Gene Perturbation Atlas, Harmonizome

Up-regulated genes (366):
APH1B FRMPD2 USP21 CLDN4 PKD1L2 PMM1 FAM24B MAN2A2 TRPV2 ALG1L2 MDH1B GPR35 CHRDL1 ARNT2 RAB27A PAFAH2 ITGA11 KCNN1 C2orf15 ASCL5 MROH5 EHHADH ANKRD54 CRIPTO3 XG
TIPE3 FLNC R3HDML SCYL3 HDAC10 JHY LYSMD2 SHTN1 ADAMTS17 PLD2 PPARGC1A CLIC2 CLEC4C TMEM80 GTSF1 RBKS SNED1 TMEM167B FITM1 ZBTB34 SPINK1 GPD1L LRP3 ZNF653 MYOM1
ZBED8 NUDT11 TMEM192 TMEM79 FAM20A ASPNAT GLDN OVOL2 TUBE1 CCDC121 DRICH1 CA9 PLGLB2 GTSE1 CIROZ VSIR GLYATL1B DDI2 RRAGB HRH3 VEGFC RAPGEF3 TENM4 PPP1R26 IDI2
PRRX2 SP140 KLF4 LYPD3 ATP13A1 TAFA1 GPR108 FAIM AIF1 TFR2 ZNF764 LRRC3 PDZD7 EMC2 NLRP12 ZNF570 FAM209B RP1L1 TMEM50A TDRD5 ARLN KLHL27 CUBN EPHA8 NAA80
ZNF446 NFATC1 SYK TNFRSF11B ARHGEF19 FOXK1 CCDC71 FRRS1L TRIM21 ZNF343 DSCAM SMTNL1 LMX1B PINLYP MLIP KCNJ14 PBLD GSTM2 POLDIP2 GRM5 APLN UBALD1 NPM2 UBE2D4 EFTUD2
ACBD4 ZNF443 ACTRT3 HMGB2 CNTNAP3B SMOX HSD17B2 EFS RSPH4A SLC17A9 CBARP SPAG1 VAMP3 CA8 MEF2B CIDEB SLC22A14 AIP SLC7A10 RASEF LEKR1 ENPP2 TRPM8 GRIN3B TMSB15B
BABAM2 FUT1 C1orf146 GABRB2 BCS1L CNNM1 MAP2K1 RCOR1 HAX1 AJAP1 UPK1A TRIM54 MFSD2A CFAP251 KCTD18 ZDHHC22 DNAAF1 NMBR CHST13 GUCY1A2 CCDC120 KRT17 CRHR2 AMBP FBLL1
RHPN1 TMEM201 DYM MAP6D1 ARMH1 ARSJ CELSR3 PHOSPHO2 POLR3F ACTN2 ZCCHC4 STRA6 HPS6 ANKRD45 OPLAH H3C12 GOLGB1 SZT2 FXYD2 SCGB3A1 ADAMTS13 PIGA CDK12 MYL11 FLRT3
TTC16 CYP1A2 ARL6 TRAPPC2B SCUBE3 DAPK2 NKRF H2BC8 RTP3 GDAP1L1 AOAH POU2AF3 ZNF385C ENGASE MLLT6 ATP2A2 EPM2AIP1 ASB16 CTNS PABIR3 SRCIN1 SLC39A12 CD248 ARVCF SEMA6D
PTX3 ZNF428 SMKR1 ZNF324B THAP3 MZB1 FOXP2 METTL23 CTF1 LYN GLRB TPMT NRCAM SMARCA2 ESRRB GALNT15 CD44 B3GNT5 MIPEP TMEM179 ZNF367 CABP1 WDR45B CDO1 SAMD14
TRIML2 LZTR1 DUSP10 MORN3 KCNK15 ZNF609 CCDC85A ZNF552 NEMP2 GABRE FAM193A TCTN2 ONECUT1 GRIK1 BRD3OS COQ10A FRAT1 WNT5B DET1 IFIT1 FGD3 FSCN3 ERCC4 GMCL1 SUN2
ZPLD1 IFFO2 CCDC62 SERPINA10 MVB12B RAB33B RASL11B HAPLN4 ABI3BP JAK3 H3C6 NCAN ZNF782 FAM163B RIOX2 TBC1D2B DTX4 THSD1 SLC16A7 ZFP41 GPR139 RSPH1 LOC114841035 MID2 MTMR3
LINS1 CA3 DZIP1L INPP1 ZNF419 SDSL ADAM19 DQX1 ULK3 MYLK3 RASSF9 TGFB3 TRPM4 EFCAB8 MAPKAP1 GATB RNLS NUP50 NPAP1 EGFL8 PAQR5 CENPT CDC45 BMAL1 KDM4D
LAMTOR2 CUL7 LRRC34 TUBA4B MXRA8 CPXM2 CYB561D2 KAT2B CAPN2 TOM1L2 SMIM47 KIF4A SLC5A4 NXPH3 PMS2 ZNF70 INPP5D RSAD1 CDHR1 MICALL2 ABCA13 DOLPP1 MSANTD3 LIME1 C8orf58
KISS1 CST6 NUCLEOLIN SLC22A2 TMEM221 CBY3 KLF8 VWF ANKRD30BL MAPK7 RAG1 ASNS MYB FKBP6 ECE2 FBXO6

Silenced gene: SUPT5H
